STAT3 (DataSet_01_49)
Homo sapiens, KnockTF

Method: differential expression after knockdown or knockout of a transcription factor or cofactor; direction is not given

Most changed genes, in the source's order (500):
NEK7, SOAT1, MBIP, ERBIN, KCTD9, ACSL4, ZBTB11, BAZ1A, EREG, TMEM106B, SLC30A1, TMEM267, BASP1, HAUS6, MYBL1, NDFIP1, RPAP3, AIDA, FAIM, KIF23, BIRC3, TST, CHUK, SNAPC1, ARMC1,
KCTD3, FZD6, SAR1B, KLF10, WWP1, STXBP3, RCBTB1, KRR1, AZI2, RECQL, SUCLG2, ZCCHC10, SGPP1, CD2AP, BCAP29, PRCC, EXOSC8, SLC25A21, MOCS2, LTN1, YEATS4, LYRM2, DCPH1, FBXO5, NIP7,
PAQR3, SLC25A24, CHD1, NUP153, C5orf22, IREB2, ISOC1, SIRT1, THUMPD1, DCK, PAK1IP1, TMEM38B, DENR, RALA, UBA2, ANAPC10, MT1M, CTR9, TAF2, PRMT3, PDZD8, PRELID3B, ZBTB10, SERINC1, HSPA13,
SLC19A2, DYNC1LI1, SACS, RAB11FIP1, TMOD3, DBR1, PLK2, SMURF2, C1D, FASTKD3, MAP4K3, ARHGEF26, IMPACT, PCOLCE2, ADGRG6, MEX3C, TDG, AGL, MAP4K5, MED17, SUCLA2, RCOR1, ZNF12, RNF138, ZNF468,
YTHDF3, JMJD1C, HDAC2, EIF4E, MED4, SLC38A6, AP1AR, SLTM, IRS1, MAD2L1, ECT2, ADAM9, EFR3A, C17orf75, ITPRID2, FAM3C, LARP4, ZFYVE16, SEC24A, FMR1, TMEM131, TMEM14B, BMPR1A, RAD51AP1, VEZF1,
AIRIM, MRPL19, UAP1, ZCCHC8, PCMTD2, NAA50, ABCD3, MED23, CSGALNACT2, CILK1, IL18, PIK3C2A, TUBB2A, CHORDC1, CITED2, NME3, STK26, PALS1, ZNF217, PPP1CB, TXNIP, CPOX, MAGOHB, ASPM, CASD1,
PPP2R5E, DDAH1, ACADM, CKAP2, ZNF160, PSPH, SGMS1, TOP2A, ZNF140, IRF9, POLR2K, TMEM135, LPGAT1, PJA2, EPCAM, CDC50A, CLDND1, LYPLA1, DNAJC13, CDK8, E2F8, OSBPL8, SERTAD3, MANEA, TCEAL9,
NINJ1, DNAJC10, L2HGDH, ARHGAP5, MRPS10, NRIP1, RRN3, MRS2, NUDT15, ARSJ, ABI1, CASP8AP2, NEK4, MINDY3, DARS1, PPP1R12A, PAIP1, LBR, GCA, PSMB10, F3, SDF2L1, TMEM185B, BTAF1, STK39,
H1-2, TBCCD1, SDHAF3, H2AC25, NET1, RSL24D1, CCNJ, CEP15, ATP2B1, UBP1, NFE2L2, FUBP3, GTPBP4, NRAS, SEC24B, VPS11, CRY1, DUSP11, XPOT, SCAND1, LSM5, ESF1, KLHL7, DLAT, DMTF1,
RRP15, CYP1B1, MSN, SPC25, SLC25A46, SMS, AASDHPPT, RBL1, NIPSNAP2, ATR, HMG20A, RBM12, UBA3, CALR, PCYOX1, RPS6KB2, PRPF39, CEBPZ, ZNF83, HIBCH, ZNF267, TBL1XR1, EGLN1, BCKDHA, HEATR3,
DHX29, SSB, ID2, EP300, PRR14, PRRX2, IP6K2, MTR, BCOR, KRIT1, FIP1L1, KYAT3, SUZ12, NHLRC2, SMCHD1, DMXL1, C1RL, TSPAN12, NBN, POMT1, NUCB2, ADGRE5, PTGES, OSBPL11, CNOT7,
ASAP1, TM9SF2, NCOA4, ACOT8, SCP2, RANBP6, FGD6, BCLAF1, CHEK1, LRPAP1, PRRG1, WSB2, SPAST, CCDC90B, ATP11B, PRIM2, SMARCA5, PPP4R3B, SERINC5, LAGE3, OLA1, RWDD3, PSMG1, RPE, ACSL3,
LARS1, RP2, FBXL14, IER5, CETN3, DAAM1, TFPI2, PLOD2, ARFGAP3, UFM1, UBR7, SERP1, SMC5, TAF11, NAA15, ARPC4, CRIPT, OXR1, SLC39A14, RPRD1A, NUP58, PRKAR2B, MORC3, NMD3, GCLM,
LMNB1, ARPC3, DKK1, TRIM8, LIN7C, PPP2R3C, SPAG1, EBAG9, HAUS3, ACVR1, GRAMD2B, LRP12, GPRC5C, SH3YL1, ZMYND11, WASF1, SMC3, IDH1, IL17RA, NT5C, MSH2, EXOSC5, ZNF107, SACM1L, PUS7,
IFRD1, REV3L, CCNE2, WASHC4, EFEMP1, TUBA1A, DCP2, DDIT3, PTGES2, TUBGCP3, POMGNT1, VRK1, TMEM123, TIMP2, TRMT2A, SPIN1, HNRNPA2B1, ABHD11, USP16, AIP, C6orf62, SREK1, LACTB2, TUBGCP5, TTI1,
GCH1, SNX10, ERLIN2, C1orf174, HSD17B11, MORF4L1, TIMM10, RFK, DPY19L4, CCDC91, HNRNPA3, PHF14, MYL12B, DTL, DBF4, KIFC3, GPN3, BRCA2, FKTN, YAP1, HS1BP3, SCAMP2, TRIB3, BCAS2, EID1,
GNG10, TTF2, YTHDF2, RAP2C, SEPTIN10, MFSD1, TNKS2, ARGLU1, MICAL3, SP3, PPM1B, CD164, ADK, CASP7, B3GALNT1, MPST, MRPL9, THOC7, WWTR1, RANBP9, NUP43, CLPX, SLC35A3, DNAJB4, IFT81,
TAF1A, UCHL5, TUSC2, SLC33A1, CCT6A, HMGB2, CTNNB1, SEC23A, PTPRG, METAP2, PEG10, AHCTF1, PPRC1, TOR1AIP1, TERF1, LGR4, PELI1, BTBD1, TOGARAM1, EIF3J, TPST1, DAZAP1, PPP3R1, MLF1, RHOD,
PANK3, CBX3, RASA1, ADSS2, MUL1, YWHAB, PLS3, UBE2G1, RNF170, AHR, ASCC3, YWHAE, PAPOLA, TESC, GJA1, PGRMC2, OSMR, DDAH2, NDUFA13, ODR4, EGFL7, PPP2R1A, ATP1B1, PHKB, NMB,
TWF2, TMEM187, LCMT1, TCEAL4, DERL1, ARCN1, NT5C2, NAMPT, POLD4, UBE2V2, AGPAT2, FGF2, SIRT2, BACH1, RAD21, POLE3, UTP3, OPHN1, UBE2D1, RACGAP1, KPNA4, NLRX1, SWAP70, FEM1B, DNA2
